Gene set: CPC006 MCF7 6H-fk506-22.2
Species: Homo sapiens
Database: Enrichr library LINCS L1000 Chem Pert
Set type: genes differentially expressed after treatment with a drug or compound
Resource: https://clue.io/

Up-regulated or higher (29):
- ADCY2 (adenylate cyclase 2)
- ADH5 (alcohol dehydrogenase 5 (class III), chi polypeptide)
- AGPAT1 (1-acylglycerol-3-phosphate O-acyltransferase 1)
- ASRGL1 (asparaginase and isoaspartyl peptidase 1)
- C2CD5 (C2 calcium dependent domain containing 5)
- CASP10 (caspase 10)
- CBLL1 (Cbl proto-oncogene like 1)
- CCL25 (C-C motif chemokine ligand 25)
- CDC20 (cell division cycle 20)
- CDH3 (cadherin 3)
- CDKN2D (cyclin dependent kinase inhibitor 2D)
- CEP76 (centrosomal protein 76)
- DICER1 (dicer 1, ribonuclease III)
- DLEC1 (DLEC1 cilia and flagella associated protein)
- DYNC2LI1 (dynein cytoplasmic 2 light intermediate chain 1)
- EDEM2 (ER degradation enhancing alpha-mannosidase like protein 2)
- FAM13B (family with sequence similarity 13 member B)
- FRS2 (fibroblast growth factor receptor substrate 2)
- GREM2 (gremlin 2, DAN family BMP antagonist)
- GRID2 (glutamate ionotropic receptor delta type subunit 2)
- GYG2 (glycogenin 2)
- HEMK1 (HemK methyltransferase 1, mitochondrial release factors N(5)-glutamine)
- JUN (Jun proto-oncogene, AP-1 transcription factor subunit)
- NOTCH1 (notch receptor 1)
- PTK2B (protein tyrosine kinase 2 beta)
- SLC27A3 (solute carrier family 27 member 3)
- SMNDC1 (survival motor neuron domain containing 1)
- SNX6 (sorting nexin 6)
- TRIM13 (tripartite motif containing 13)

Down-regulated or lower (15):
- AFF1 (ALF transcription elongation factor 1)
- COPS8 (COP9 signalosome subunit 8)
- DLG1 (discs large MAGUK scaffold protein 1)
- HMOX1 (heme oxygenase 1)
- ITGB3BP (integrin subunit beta 3 binding protein)
- LILRB3 (leukocyte immunoglobulin like receptor B3)
- LINC01565 (long independently transcribed non-coding RNA 1565)
- MMP1 (matrix metallopeptidase 1)
- MTCL1 (microtubule crosslinking factor 1)
- NALF2 (NALCN channel auxiliary factor 2)
- PKLR (pyruvate kinase L/R)
- PPID (peptidylprolyl isomerase D)
- RPA1 (replication protein A1)
- ST8SIA3 (ST8 alpha-N-acetyl-neuraminide alpha-2,8-sialyltransferase 3)
- TFDP1 (transcription factor Dp-1)
